Gene set: BRD-K10705233_GW405833 hydrochloride_VCAP_24.0_h_40.0_um
Species: Homo sapiens
Database: Harmonizome dataset LINCS L1000 CMAP Signatures of Differentially Expressed Genes for Small Molecules
Set type: small molecule perturbation
Association: gene-small molecule associations by differential expression of gene following small molecule perturbation
Measurement: gene expression by L1000 assay

Increased expression (33):
- 1060P11.3
- ACTA2 (actin alpha 2, smooth muscle)
- ACTG2 (actin gamma 2, smooth muscle)
- CDK14 (cyclin dependent kinase 14)
- CDKN1A (cyclin dependent kinase inhibitor 1A)
- COL11A1 (collagen type XI alpha 1 chain)
- CST1 (cystatin SN)
- CYP51A1 (cytochrome P450 family 51 subfamily A member 1)
- DDIT4 (DNA damage inducible transcript 4)
- DEPP1 (DEPP autophagy regulator 1)
- HMGCS1 (3-hydroxy-3-methylglutaryl-CoA synthase 1)
- IDS (iduronate 2-sulfatase)
- IGFBP3 (insulin like growth factor binding protein 3)
- INHBA (inhibin subunit beta A)
- INHBB (inhibin subunit beta B)
- INSIG1 (insulin induced gene 1)
- IRS2 (insulin receptor substrate 2)
- KRT23 (keratin 23)
- KRT7 (keratin 7)
- KRT81 (keratin 81)
- LDLR (low density lipoprotein receptor)
- MSMO1 (methylsterol monooxygenase 1)
- NREP (neuronal regeneration related protein)
- NUPR1 (nuclear protein 1, transcriptional regulator)
- PLAAT3 (phospholipase A and acyltransferase 3)
- RAB31 (RAB31, member RAS oncogene family)
- SGCE (sarcoglycan epsilon)
- SPINT2 (serine peptidase inhibitor, Kunitz type 2)
- SST (somatostatin)
- STC1 (stanniocalcin 1)
- TMPRSS3 (transmembrane serine protease 3)
- VAT1 (vesicle amine transport 1)
- VGLL4 (vestigial like family member 4)

Decreased expression (4):
- H2BC12 (H2B clustered histone 12)
- H2BC12L (H2B clustered histone 12 like)
- MCM5 (minichromosome maintenance complex component 5)
- PRKCB (protein kinase C beta)
